Organism: Homo sapiens
Source: Harmonizome dataset CM4AI KOLF21J CRISPRi Gene Perturbation Atlas
Set type: gene perturbation
Association: gene-gene perturbation associations by differential expression of gene A following perturbation of gene B
Measurement: gene expression by RNA-seq

Increased expression (512):
SPRED3 STARD8 CREBRF UBASH3B STAMBPL1 RAVER1 DAPK2 SMARCAL1 TIMM21 NSMAF CERS2 MYOF PLEKHM2 VPS51 POP4 TROAP RASSF7 RASSF5 SNED1 USP40 HSD17B3 SCAMP5 BDNF SNURF TDP1
CD99L2 ITIH5 DVL3 ZNF566 ERICH5 PIP4K2B AK2 CYB5R5 RIT2 SLC25A16 KCNC4 PIGO ACTR5 MED30 PORCN ATG2B AGPAT2 WDR74 DHRS7B RAE1 ADAMTS5 DHRS1 PALM3 TMEM184B CHMP2B
PRPF19 PRKCG PRKCH CAV2 PYGL TBK1 GABRE SWT1 CPXM2 PNMA1 SSC4D ANTKMT CPT1B GLCE PGGHG ZNF384 ZNF418 GK5 TRAK2 CFAP20DC ZBTB39 ZBTB43 SEC24C ELOVL1 NFKBIZ
ELP5 PBX1 TMEM63C OXLD1 CABLES2 ZMYM6 PIK3C3 TTC4 ZNF260 RGL1 AMPH SGPL1 PPP1R15A ADM VAV3 KLRG2 LRMDA B3GAT1 TMC6 PIK3R4 ADAT1 OTUD4 CTH ZNF136 TNFRSF10A
WDHD1 GRM4 ENAH MACROH2A2 WDR55 FGFR4 UBL4A CCDC167 BBS2 CIAO3 ALG14 TM9SF1 ADNP BNC2 UST GABARAP SHCBP1 SLCO1A2 PHB2 UCK1 KCNJ6 NR1H2 RNPEPL1 CCDC148 FAM86B1
TAOK2 BTN3A2 CROT ATG2A CISD3 ZNF711 SDHAF1 PIGG NPY5R RELL2 NAA60 MANSC4 GRIA1 SNX7 ZNF749 PIGS RETSAT PIGV SULT1A3 PLEC TUBB4A TRIQK NDST2 SUV39H1 PITPNM3
STRIP1 QPCTL PCDHB3 SMUG1 SLC35G1 MBLAC2 IER5 PNMA3 CEP295 MAP7D2 TMEM25 NCF2 SPINK1 ZBTB47 HAVCR2 SLC5A4 OR2AG1 CILP2 FREM1 AKAP14 ECSCR COLEC12 GSTM3 COLGALT2 SACK1B
VDR BSND ADK ANKRD24 EGFL8 SMAP2 NBPF19 ANKRA2 STMN3 CEP164 BCAN TECR SEMA4C ACTA2 KCNQ1 ADGRG6 PIP5K1C PHF19 CEP85L C9orf43 TBC1D32 GTF2IRD2 TBC1D9 L3MBTL4 XKR7
RAB32 ARMC2 HSPA2 TMEM44 ZNF600 ACSL1 TRIM38 APOBEC3F C2orf72 DPY19L2 LTO1 MARCHF8 MYL11 ENTREP1 PIERCE2 CFAP210 SHLD1 TSBP1 SHOC1 TMEM269 MARCHF4 TEDC1 ZUP1 ELOB UCMA
USP4 LINGO3 MYO5B STAT4 NOM1 PIP4P1 PABIR1 CENPS B3GLCT PNMA8A LINC02268 PRDM7 KCNG3 IRF6 ARAP1 TELO2 TNFRSF1A SPDYE18 UTP23 VMA22 CYB561A3 PTP4A3 NR1I3 LACTB2 CLDN5
CLDN9 PTPRO SPDYE1 RHBDL2 PITPNM1 ZNF594 DNAI1 ATP13A2 PCDHGA10 RALGDS RAB4B MIER2 CCDC81 TEK ZNF572 RGS22 ALKBH6 ST3GAL6 WIPF1 PPM1J C2 CASKIN1 PNPLA7 METTL1 ZNF358
CNGA4 TACR1 GLI4 ATP2B2 CGREF1 BRSK1 SLCO4A1 REC114 CFAP43 COG7 C1QL1 SEMA3D SEMA3F CCDC120 STK24 GPSM1 SIRT7 AEBP1 ZNF628 ZNF621 PCYT2 TIGD5 DGCR8 MTFR2 GCH1
CNKSR3 TBC1D12 MYPOP CRTAC1 TMEM201 NIPAL2 TADA1 TYSND1 GPKOW CCDC180 SFR1 PNPO APBB1 HSD17B2 GNL3L PRIMPOL CREG1 CLMB MPV17L RAD51D TFAP2C SRGAP2C FBXO30 SLC25A53 TRIP6
CCSAP HTR2B NGFR ZNF470 B4GALT7 PSMA3 MANSC1 ARHGAP29 MECOM LHFPL3 EFCAB7 PSMD5 DKK3 ZNF546 MAP3K15 PIK3IP1 SLFNL1 NXNL2 RGS16 RHEBL1 PRNP CHST6 ADCY8 SPATA12 CITED1
RIN2 ACTN3 TSPAN12 MMAA EFCAB10 KCTD10 DCX PPP6C SAMD4B RSPH9 C2orf81 SLC36A1 B3GAT2 MZB1 LRRC20 ZNF836 SCHIP1 SAP30 PDSS1 PACRG PCSK9 TC2N RGS2 RGS3 MAOA
C6orf136 ANKMY1 CHRNA7 ARFRP1 NTF3 ZNF33A SNCB BAP1 PPP1R14D RBAK ALDH5A1 IGSF6 DCTN3 ERF FANCG NFKBID TMEM169 WDR91 NUDC GSTA4 GDPD3 DOCK8 SMIM13 EPHA7 HMCES
PRSS51 MAST3 MINK1 BRPF1 MTCL1 ATP1A4 ATP1A2 XPA PTCHD4 BMP4 BMP1 GRIN2B MDH1B SCAP FAM110C GMPPA PLA2G10 SLC38A4 EXOC6 ZNF764 ZNF763 ANKRD42 RBM33 UPP2 SLC22A3
ABCA5 TSNAX C1R CLN3 HERPUD2 ARSG ASMT HAUS3 ANKRD34B ARPIN TMEM63B COA6 ARSA FBLN1 TGFBI C9orf153 ZNF613 TUB GPATCH3 TMEM129 LONRF2 RPGR NUDT18 KIF25 ZBTB33
MCOLN2 ZGRF1 ERP44 KCNIP3 CORO1B NDC1 FGF11 ZC3H3 CD82 SLC8A2 CCDC160 SMG7 GEMIN4 GRIK2 ATP6V1C2 ADAM21 USH2A PGM2 SMOX ATL1 MAPK13 FZD9 LPAR6 SUN2 ACKR4
PRRX2 RHBG FAM53A MGAT5B FITM2 MGAT3 MMP3 PGM3 PRSS23 LOXL1 LOXL3 PPIP5K1 PLS1 GPRASP2 ZC2HC1C GALE RBP7 OR52A1 RASGRF1 TRAF1 SNAI3 GALNT9 CRELD2 DDX56 TMEM213
ALG11 POLL SGMS2 AFG2B ACAP2 ALG10 TCN2 AHSP MRPS5 PPIB ATP6V0E1 ABI2

Decreased expression (253):
FAABTP NOL4L HLCS DTWD2 ZZEF1 PMEPA1 ZNF654 SLC7A2 PATZ1 E4F1 NAB1 CEBPB BAD GUK1 CIPC NXPE3 RAB15 KRAS MCM8 NAA20 RRAGC EPM2AIP1 AAMDC STK11 GALNT18
SREK1IP1 SLC25A44 SLC25A40 ZNF286A ATG13 RNPC3 ATG4D RPUSD2 TIMM8A CANT1 NUDT12 RWDD4 PDLIM7 PGAM5 ANKRD9 ABCD3 CELSR2 KALRN AGPAT4 NUP50 DAB2IP PAIP2 KLHL21 POLG RAB23
KXD1 CADM1 ARHGAP19 PSMB8 NACC1 GRIPAP1 MARCHF2 CTSB FANCI SELENOT PDPK1 MTARC1 INAVA LAMA1 CEP89 POLR1F SPATA13 ZMYM5 STARD3 CCDC174 ZNG1A FGFR1OP2 ANO5 LRRN2 TDG
CHMP3 SLC71A1 NCKAP5L ZFP14 NSF PPIL3 METAP1D INO80 GINS4 MRI1 IFRD1 PDZRN3 ZFP42 MYO9A OSER1 TRMT10B GMPR2 SH3BGRL2 PNKP ZW10 SURF1 PFKFB3 PPP1R7 SOBP NAP1L1
RAB39B UGT3A2 FAAH2 PLPBP DNAJC9 HSDL2 GTF3C3 LTBP4 IRF2 GXYLT2 CYREN NKIRAS2 C8orf34 CIAO1 UCKL1 KRT10 EIF2A MTHFD2L TRIP11 SCAND1 PPP1R8 STXBP1 ODC1 IFT43 KIFBP
DCLK1 COX14 STOX2 TMTC4 HTT EYA1 CDH3 ZC3H6 BRAP EMC4 SFXN5 MRPS14 ZC3H15 SSBP1 SOX13 MIDN NCBP2AS2 TMCO1 RNF214 PPIH MXI1 PDZD8 SNRPA1 VPS13A C11orf24
VPS4A FARP2 ATAD5 RFC4 PAK3 ZSWIM5 OPA3 RPS14 CNKSR2 PTPRK SLC4A11 HOOK1 FEN1 TMEM203 CDK11B PXMP2 SOD1 ZNF83 MND1 FHOD3 HEY2 SLC25A37 NAXE MPC2 RPL18A
THAP12 COMMD6 IFNGR2 NOAZFP EXT2 TRNP1 SLC35A3 ERH AKR7A2 GSDMB LSM5 SKIC3 SNX13 MARS1 UGP2 DBNDD2 URM1 POLR1D DUS1L GRM3 DHRS3 PHF5A KCNMB2 APIP PCDH1
PIGP CLCN6 TERF2 RAB2B CSNK1D ADAM22 AGBL5 PRKCSH SEC61G CUEDC1 PEG10 IVNS1ABP LIG3 ZNF385B ARMCX3 CCDC57 ABCD4 HDAC9 PNPT1 ARPC2 MYLK EDARADD DRAM2 SDF2L1 SLC9A8
INTS13 RAPGEF5 SPRYD7 PMEL PDE4DIP SLC29A2 CCDC171 LPCAT2 NAT10 MGARP ASL GCA MTMR1 BTD TSPO GJA1 TDP2 PBDC1 TAF12 GARS1 ARMC9 PKN1 GLRX GALNT11 SLX9
ZFYVE9 DPP6 SLC25A33

Gene list: RPL18
ribosomal protein L18. Ribosomes, the organelles that catalyze protein synthesis, consist of a small 40S subunit and a large 60S subunit. Together these subunits are composed of 4 RNA species and approximately 80 structurally distinct proteins. This gene encodes a member of the L18E family of ribosomal proteins that is a component of the 60S subunit. As is typical for genes encoding ribosomal proteins, there are multiple processed pseudogenes of this gene dispersed through the genome. Alternatively spliced transcript variants encoding multiple isoforms have been observed for this gene. [provided by RefSeq, Jul 2012] (NCBI Entrez Gene Database, 6141)
